CPC001 PC3 24H-er 27319 maleate-10.0
Homo sapiens, Enrichr library LINCS L1000 Chem Pert

Set type: genes differentially expressed after treatment with a drug or compound
Resource: https://clue.io/

Up-regulated or higher (244):
AAK1, ABCD3, ABHD5, ABR, ACAA2, ADAM17, ADARB1, ALDH3A2, AMOT, ANK2, APOE, ARHGAP33, ARHGAP35, ATF5, ATOSB, ATP2B3, ATP5MJ, ATP6V0A1, ATP8B2, ATXN2L, AVEN, BCKDHB, BCL7C, BCLAF1, C11orf71,
C2CD2L, C6orf62, CALY, CAPN10, CAST, CCDC59, CCNA2, CCND2, CDK10, CEP104, CEP76, COCH, COPS7B, COPZ1, COX7C, CPD, CYP51A1, DCAF11, DHRS7, DICER1, DKFZP434A062, DPT, DRICH1, DYRK2, ECEL1,
EN1, EPHX2, ERBIN, FGFR3, FOXM1, GJB3, GRK6, GRM5, GTF2E2, HSPA1L, HSPB6, HSPG2, HUNK, HUS1, IBTK, ICAM2, IER3, IFI44L, IFT74, IFT81, IGF2R, IGFALS, IGHM, IL11RA, IL12A,
IL1RN, IL22RA1, IL27RA, INTS9, ITCH, ITGA2B, ITGB3, ITGB4, ITGB5, ITGB6, ITM2B, ITPR1, IVD, JAK1, KAT7, KCND3, KCNH4, KCTD14, KDM4A, KERA, KHDRBS1, KHDRBS2, KHDRBS3, KHSRP, KIAA0319,
KIF18B, KLHL20, KLHL26, KRT6A, LAIR2, LAMA1, LAMC3, LAMP1, LAMP2, LAP3, LASP1, LDLRAP1, LGALS3BP, LOC100170939, LRTM1, LUM, MAP2K2, MAP4K1, MAPKBP1, MAPRE3, MAU2, MEIS3P1, MFNG, MLNR, MPP3,
MRPL24, MT1G, MTMR7, MYOZ2, NABP1, NAP1L1, NBR1, NCR1, NCR3, NEU2, NFIB, NOS2, NOX1, NOX4, NPAS1, NPAS2, NPHP4, NPHS1, NPTN, NPTX1, NPY, NQO2, NR0B1, NR0B2, NR4A1,
NR4A3, NRIP2, NRIP3, ODAM, ODR4, OGT, OR1D2, OSBPL1A, P2RX5, P4HA2, PACC1, PATJ, PAX4, PBX1, PCDH7, PDK3, PHACTR1, PHKB, PIGF, PIN1P1, PITPNM1, PKIG, PKLR, PLCE1, PLEC,
PLSCR2, PMEPA1, PNP, POLR2I, POU3F2, PPFIBP2, PPP1CA, PPP1R14B, PRAMEF11, PRCP, PRDM5, PRPF18, PRR14L, PRY, PSG3, PTBP2, PTPN21, PTPRF, PVR, RAD50, RBM42, RFC5, RFX1, RGS5, RIMS2,
RPL18, RPN1, RREB1, SERPINB13, SHTN1, SIGLEC8, SIKE1, SLC29A1, SOX11, SRCAP, TADA3, TAF1A, TALDO1, TANC2, TAOK2, TBC1D9B, TCF3, TCP10L3, TGM2, TGM3, THRA, TLE4, TM4SF1, TM9SF1, TMEM62,
TMEM97, TNFRSF11B, TNK2, TRPM3, ULK2, WASF3, WASHC3, WDR59, WFDC8, WNT7A, WSB1, WSB2, XK, ZBTB24, ZKSCAN4, ZNF407, ZSWIM8, ZZEF1, ZZZ3

Down-regulated or lower (176):
LDLRAD4, APOM, CHI3L1, CHRNG, GAPDH, IL6, STUB1, HIKESHI, EML4, SH3BP5, BAHCC1, CDKL5, GTF2I, RFX5, PLSCR3, ADGRB3, CYBB, CCT8, GGTLC2, FCHSD2, HEG1, EML3, HMG20B, BHLHE40, FOXO4,
CENPM, EHMT1, ARHGAP25, GPX7, SQOR, CACNB1, CAMK1G, NGRN, AQP1, STAT3, ANPEP, HLA-DPA1, AP2S1, FKBP1A, TMCO1, BTG2, B3GALT1, CYB561, CD63, CAPRIN1, HRK, CCL18, PSME2, HOXB6, ERAP1,
HDGFL3, ARPP19, CPS1, KIF14, ANKRD55, DHTKD1, PSPH, SPR, EED, MYL9, JMJD6, CFHR2, ASB1, LPGAT1, GPD2, GNPDA1, CHTOP, CCDC106, LSM5, NMT1, DAXX, CSTF2T, CCL5, DEGS1, FCRL2,
APBB2, ATXN7L1, HOXD10, ARL1, PIK3R4, CEP97, HSPB1, CDKN2AIP, ARIH2, FUT7, AKR1C1, CSRP1, RXYLT1, RAD51C, SLC25A14, HTR3B, CREBBP, HAND2, AFM, EIF2B3, DCAF6, EID1, CD69, ITGB3BP, ELF5,
ARSB, KIF2C, DOP1A, PGRMC1, DNM1, COL9A2, EIF1B, CYFIP2, PFKL, SATB1, CLINT1, DNAJC2, BCR, GFER, DEPDC5, CHD3, DUS2, PHKG2, IL4R, CD84, CADPS, HPRT1, STK25, KAT6A, CLDN7,
DMAC2L, CYTL1, CRISP3, AAR2, CYRIB, RPL39L, OXCT1, TCERG1, FTCD, BABAM2, CHRNA5, APP, ZBTB3, CEACAM5, C2CD2, CHIC2, CASKIN2, MTERF3, STAT5B, FAM13A, CCND3, COL4A6, CEBPE, CLEC4M, ITGB5,
ZNF451, AKAP8, CALM1, CYP20A1, IARS2, RUVBL1, CD209, BTG3, FCN2, CAPNS1, CEP83, AMBN, ESRRG, DIAPH1, CTSD, GFPT1, SCP2, CCL19, GOLGA7, FAM3A, AMACR, NRAS, COPB2, RALA, PSMD2,
HERC4
